Set: CHRNA5
Species: Homo sapiens
Database: Harmonizome dataset LINCS L1000 CMAP CRISPR Knockout Consensus Signatures
Description: cholinergic receptor, nicotinic, alpha 5 (neuronal). The protein encoded by this gene is a nicotinic acetylcholine receptor subunit and a member of a superfamily of ligand-gated ion channels that mediate fast signal transmission at synapses. These receptors are thought to be heteropentamers composed of separate but similar subunits. Defects in this gene have been linked to susceptibility to lung cancer type 2 (LNCR2).[provided by RefSeq, Jun 2010] (NCBI Entrez Gene Database, 1138)
Link: https://ncbi.nlm.nih.gov/gene/1138
Set type: gene perturbation
Association: gene-gene associations by differential expression of gene A following perturbation of gene B
Measurement: gene expression by L1000 assay

Increased expression (250):
WDR7, SPRED2, LAMP3, A2M, FABP7, SSBP2, BHLHE41, TADA2A, FIS1, TNFAIP3, HSPB1, ZNF318, CDC20, GNAS, IMPDH2, LDB2, RGCC, CAPNS1, LRIG1, LAPTM5, SPARC, GRIA2, CD93, COPS7A, WFDC2,
SELL, CXCL12, ENO2, SERPINB6, ARID4A, CH25H, NRN1, DDR2, MME, MSLN, LTA4H, TMEM204, H1-10, PRDX2, ERGIC3, MOXD1, CEBPA, TNS1, CD81, RPS6KA2, SERPINA1, TGM2, CST3, GYPC, CX3CL1,
PLIN3, HIVEP2, MS4A4A, HLA-B, PBX1, ADCY3, NDN, EDN3, GIMAP4, DLK1, AQP3, PLTP, C5AR1, PLAUR, THYN1, ACP5, PLPP3, HAUS4, TSPYL5, HEY1, MYH10, ENPP2, TFAP2C, RGS5, DHTKD1,
TYRP1, EIF3I, TUBB2A, RMND1, KIT, MBOAT7, TXLNA, MSRB2, WWOX, C1R, USP14, NID1, SFTPA2, ALDH1A2, EPRS1, AQP9, IGF1, TCTN1, SLA, UQCRC1, LTF, MPPED2, DHRS3, ATP6V0E2, ANXA6,
SCNN1A, NEBL, RNF130, OXTR, MLF1, CHCHD7, KRT18, KDSR, PRKDC, PCSK1, EIF4EBP1, BEX4, XPO7, BMP7, MYG1, ETHE1, FKBP9, NCOR2, ATP1A1, ADGRE5, MAGED1, ATP5MC2, FXYD6, CLEC11A, CDH3,
MCF2L, RAC2, SUCLG2, LETMD1, CD302, LGALS3BP, CD99, SMARCD2, FKBP10, TRAF3IP2, CPVL, SORBS3, CXCR4, RPS6KA1, ARHGEF3, TRAPPC12, C1RL, SF3A1, ALCAM, RETREG3, GPC4, RFC2, LDLRAP1, ANKRD13C-DT, PRKCQ,
TNFSF13, PDE4B, MAP2K6, IL13RA2, TRIM28, TUBB2B, GNAI2, ASH2L, HUWE1, FXYD5, F13A1, LGALS9, TPX2, MSX1, HLA-DRB1, SCG5, VWF, SPRY4, NISCH, TMEM45A, TP53, APOLD1, ACP6, ESD, C1S,
UGP2, IGFBP2, WASF2, ZYX, KRT15, KIFAP3, MEOX2, CADPS2, TRAF1, ARCN1, PRMT1, IMPA2, GIMAP5, PHB2, PODXL, SRPX2, HLA-DQA1, UBXN7, TREM1, ESR1, TAPBP, SPARCL1, VWA8, RSL1D1, UBE2E3,
CBR3, GDI2, HMGA1, CTSB, COX7A1, ZDHHC4, APOC2, ZNF204P, SORD, HSD11B1, RNASE6, AHCY, MRPL40, ORAI3, TPM2, PLGRKT, KANK2, FBL, SLC22A4, DIPK1A, ARL3, NME4, MID1IP1, PLCB1, DHRS11,
HOXB2, C1orf54, IRS2, ECPAS, EIF4B, PADI2, ZFP36L2, PAMR1, PHF11, RNASEH2A, ELAVL1, RRAGA, CDH5, LAIR1, PRKACA, LMO2, CETN2, EIF3K, COX15, SMAD2, CPQ, PCGF2, PCOLCE, GPR183, MAN2B1

Decreased expression (249):
TIMM22, SLC38A1, APOD, PLAAT3, FST, HS2ST1, GATA6, VTCN1, CHIC2, CRISP3, F2RL1, GSTM3, SCGB2A2, LGR4, CITED2, TOB1, H2BC12, NEAT1, SLC35D1, WSB1, SUPV3L1, CRYAB, NUDT9, ADIRF, CCNG2,
H1-2, VNN1, NFATC3, VCAM1, DKK1, H2BC5, LRP8, S100A10, SGK1, PAWR, EFHD1, H2AC6, IFI44L, GADD45A, HAUS3, CLDN1, GNG11, RABGGTB, SCAF4, ARHGAP29, ANXA4, AMIGO2, CNN3, ADO, DHRS2,
CEACAM6, HSPB8, DKFZP586I1420, NPR3, LAMP5, COMP, CRIM1, PLK2, ARPP19, NOTCH2NLA, TPSAB1, HSPA9, AGPAT5, HTRA1, SLC75A1, PHACTR2, NBPF10, S100A9, IFI6, BTG1, AKR1B10, TPD52L1, PPM1B, MIR22HG, CLEC2B,
CXCL11, SLCO4A1, PLEKHM1, PKP2, SPINK1, DNAJB14, TUFT1, GPR88, ANXA3, PEG10, DDX3X, SCGB1D2, JMJD1C, HSPA6, TAGLN, P3H2, NXN, DEFA4, ABCA8, NOTCH1, TM4SF4, BICC1, PTGER4, CLCN4, MAPK6,
DAPK1, GGT1, EVI2A, PDLIM5, SLC27A2, ZBTB20, POLR2D, DNAJA3, H2BC9, FXYD2, EIF4G1, ACSL4, NEDD4, MMP1, PAX5, PILRB, EREG, IGFBP1, CILP, ANKRD36, CALD1, CELF1, IPO13, CLGN, JAG1,
RIDA, HSD17B2, GLS, CCNL2, USP3, RTN2, GCNT3, STX3, EZR, ANKRD12, NVL, MGAT2, REG1A, SKIC2, SERPINB2, MYRF, WTAP, OASL, NAV3, IKZF1, TM4SF1, RNF115, CYP1B1, LGALS4, FNDC3B,
PCNA, PCGF3, TSPO, IGF2BP3, CTSD, ENPP1, ENC1, PDPK1, CCL2, KRT81, SLC30A1, ADAM9, CSGALNACT1, CPB1, KRT23, PGRMC2, SOX9, CGA, MOK, FUBP3, KIF5B, CXADR, PLXNB2, ISG15, MGAM,
SST, MAP7, TMED5, IDO1, NTS, LDHA, CTBP2, PNN, CCN2, TFF2, CREB1, NECTIN3, MS4A1, TGFB2, H2AZ2, CD55, TFAM, MAP4K5, MOB4, ALOX5, CUL3, PLEKHF2, CEACAM8, SNAI2, MYC,
HDC, LEPROT, ABCD3, MIS18BP1, C1GALT1, ABCC1, SLC38A2, AKR1B1, PLPPR1, HOMER3, PTK2B, CHAC1, MARK2, SIKE1, LAMB1, SLC20A1, SRSF10, TSPOAP1, AMOTL2, INHBB, AIMP1, DHX15, MPC2, OGT, WASL,
VGLL1, ATP2B2, ENAH, FN1, CAMKK2, OSBPL10, PIK3CA, ARNT2, CYP17A1, NXF3, C4BPB, NPM3, RIT1, EHD1, DENND1B, LRRC1, MCM2, SPAG9, GBA3, SUCO, BCAT2, SLC7A5, SLC4A2, GDPD3
